LJP006 HT29 24H-WYE-125132-1.11
Homo sapiens, Enrichr library LINCS L1000 Chem Pert

Set type: genes differentially expressed after treatment with a drug or compound
Resource: https://clue.io/

Up-regulated or higher (51):
ALDH6A1, ANK3, ANXA3, BAMBI, BEX1, BHLHE40, BTG1, CCN3, CCNG2, CD55, CLCA1, CTSA, CYFIP2, DGLUCY, DUSP6, EMX2, FCGBP, GALNT12, GSN, H1-10, HLA-E, IFI27, LDOC1, LOX, LY6E,
MARCKSL1, MBNL2, MGLL, MUC2, MVP, NPDC1, PAPSS2, PDGFD, PLAGL1, PLSCR4, PROM1, PSMB8, RAB31, RGS5, SAT1, SERPINA1, SERPINB1, SERPINI1, SLC4A4, SLC75A1, SPRY2, SYT17, TGIF1, TMSB15A, VAT1,
VIM

Down-regulated or lower (22):
BAG2, C1R, C1S, CCNE2, CCNF, CSTA, FOS, G0S2, GPM6B, HSPH1, IGKV1-5, LTF, NKX3-1, NR3C1, PHGDH, RPIA, S100A2, SGCB, TFRC, TUBB2A, TUBG1, ZBTB35
